Set: GSE229978_4_v_1_morphine_mouse
Species: Mus musculus (genes given as human orthologs)
Database: Harmonizome dataset RummaGEO Drug Perturbation Signatures
Description: h2o saline nucleus accumbens (brain) bulk normal microbiome vs abx morphine nucleus accumbens (brain) bulk depleted microbiome (20mg/kg/day/7 days) (RummaGEO, )
Study: GSE229978
Link: https://rummageo.com/term-search?q=GSE229978
Set type: drug perturbation
Association: gene-drug perturbation associations by differential expression of gene following drug perturbation
Measurement: gene expression by RNA-seq

Increased expression (1076):
ABCA1, ABCC4, ABHD15, ABL2, ACACB, ACAP2, ACOX3, ACR, ACSL3, ACSM3, ACTR5, ACVR2B, ADA, ADAM9, ADAMTS20, ADAMTS3, ADCY9, ADGRV1, ADIPOR2, ADNP, AFDN, AFF1, AGBL4, AHCTF1, AIM2,
AIRE, AKAP11, AKAP19, AKAP8, AKIRIN1, ALDH6A1, ALG10, ALKBH1, ALKBH3, ALOXE3, AMBRA1, AMER2, AMMECR1L, ANKHD1, ANKIB1, ANKRD12, ANKRD13A, ANKRD16, ANKRD33B, ANKRD61, AP1G2, AP2A2, AP4E1, APAF1, APOL6,
AQP9, ARFGEF3, ARHGAP21, ARHGAP26, ARHGAP28, ARHGEF10L, ARHGEF18, ARHGEF28, ARHGEF3, ARHGEF33, ARHGEF37, ARIH2, ARL5B, ARMCX4, ARMCX5, ARNT2, ARRDC2, ASB14, ASH1L, ASXL1, ASXL2, ATAD2B, ATAD5, ATF7IP, ATG2B,
ATM, ATP10A, ATP11A, ATP11B, ATP2B4, ATP2C2, ATP6V1E2, ATP7B, ATRX, ATXN1L, ATXN7, ATXN7L2, AVL9, B3GALNT2, B4GALNT4, BAZ2A, BAZ2B, BCL10, BCL2L1, BCL2L13, BCLAF1, BIRC6, BKGD, BLM, BLTP1,
BLTP3A, BLTP3B, BMP1, BPTF, BRAF, BRD1, BRD2, BRD3, BRF1, BRIP1, BRME1, BRPF1, C17orf75, C20orf96, C5orf34, CA9, CACNA1B, CACNA1C, CACNA1D, CACNA1E, CACNB2, CAMK1G, CAMSAP2, CAPN5, CASP7,
CASP8AP2, CBL, CBX7, CCDC40, CCDC47, CCDC50, CCDC57, CCDC6, CCDC60, CCL17, CCL25, CCNA2, CCNT1, CCSAP, CCT6B, CD109, CD2AP, CDAN1, CDC20, CDC27, CDC42BPB, CDC73, CDH16, CDH19, CDHR3,
CDK13, CDKL3, CDKL4, CDKL5, CDKN1A, CDS2, CDT1, CELSR3, CEMIP2, CEP104, CEP170, CEP295, CEP350, CEP43, CEP76, CERCAM, CERS6, CERT1, CFAP251, CFAP44, CFAP54, CFAP92, CFB, CHD3, CHFR,
CHIC1, CHIC2, CHKB, CHRD, CHRNB1, CIART, CIRBP, CLCN3, CLDN1, CLDN3, CLIC3, CLK1, CLK4, CLMN, CMTM4, CNOT1, CNOT6L, CNTRL, COL12A1, COL19A1, COL23A1, COL25A1, COL5A3, COL6A1, COQ10B,
CPB2, CPE, CPEB1, CPEB2, CPEB3, CPM, CPNE1, CPSF6, CRACDL, CRAMP1, CRKL, CRY1, CRY2, CSGALNACT2, CSMD1, CSMD3, CSRNP1, CSRNP2, CSTF3, CTDSPL2, CTNS, CTTNBP2NL, CUL4A, CWC25, CWC27,
CWF19L2, DAB1, DAPK1, DBNDD2, DCAF1, DCAF10, DCAF13, DCAF5, DCAF7, DCHS1, DCLK1, DCLRE1B, DCP2, DCST2, DCUN1D3, DCUN1D4, DDC, DDIAS, DDX19B, DDX21, DDX3X, DDX42, DDX46, DDX50, DEMA1,
DENND4A, DENND4C, DENND5B, DGKG, DHX15, DHX33, DICER1, DIDO1, DIS3, DMD, DMXL1, DMXL2, DNAH10, DNAH14, DNAH17, DNAH9, DNAI7, DNAJB4, DNAJC10, DNAJC25, DNHD1, DOCK7, DOCK9, DPY19L2, DPYSL4,
DRC8, DSE, DUSP5, DYNLT2, DZANK1, EAF1, ECRG4, ECT2L, EDC3, EDC4, EFCAB5, EHMT1, EIF2S3, ELL, ELOA, EMC8, EMILIN2, EML2, ENTPD7, ENY2, EOMES, EP300, EP400, EPB41L4B, EPC1,
EPC2, EPG5, EPPK1, ERBB4, ERCC4, ERCC5, ERCC6, ERCC8, ERLN, ERN1, ERRFI1, ETNPPL, ETS2, ETV3, EXOC2, EXOSC1, EZR, FAM107A, FAM135B, FAM13A, FAM169A, FAM76B, FAM91A1, FAN1, FANCM,
FARP1, FAXC, FBXL18, FBXL20, FBXO15, FBXO21, FBXO33, FBXO38, FCRLA, FEN1, FGD4, FHAD1, FHIP2A, FKBP10, FKBP5, FLNB, FLVCR1, FMN1, FMO2, FNDC3A, FNIP1, FOCAD, FOSB, FOSL2, FOXRED2,
FPGS, FRMD6, FRS2, FRY, FRYL, FSCN2, FSTL4, FUBP3, FUT7, FZD1, FZD4, GABRR2, GALC, GAN, GARIN5A, GARNL3, GET4, GGNBP2, GIGYF1, GLE1, GLI2, GLIS3, GLP2R, GNA13, GNAQ,
GNL2, GNL3, GOPC, GOT1L1, GPALPP1, GPATCH2L, GRAMD1C, GREB1L, GRIK3, GRIN2A, GRK3, GRPEL2, GSE1, GTF3C4, GTSE1, GUCY1A2, GUF1, GXYLT1, HACD2, HAPSTR1, HAUS6, HCFC1, HECA, HECW2, HELLS,
HELQ, HEMK1, HERC1, HERC2, HHIPL1, HIF3A, HINFP, HIPK1, HKDC1, HNRNPLL, HOMEZ, HOOK1, HSF5, HTR3A, ID3, IFFO2, IGBP1, IGDCC3, IGF1R, IGFBP3, IGHMBP2, IKZF2, IKZF5, IL16, IL1R1,
IL1RAP, IL20RB, IL2RB, ING3, INPP5K, INSL6, INSR, INTU, IPO9, IPPK, IQCK, IRS1, IRS2, ISLR2, ISM1, ITGAD, ITIH5, ITK, IWS1, JADE2, JHY, JMJD4, KAZN, KCNE4, KCNG3,
KCTD13, KDM2A, KDM4A, KDM5A, KDM6B, KDSR, KHDC4, KIF1B, KIRREL2, KLC3, KLF13, KLF15, KLF9, KLHL11, KLHL7, KMT2A, KMT2B, KMT2C, KMT5B, KRABD3, KRT73, KSR1, LACC1, LARS2, LATS1,
LBR, LCA5, LCOR, LDB1, LIAS, LIFR, LIG4, LIMA1, LLGL2, LMLN, LNPEP, LONRF3, LRP1B, LRP6, LRP8, LRR1, LRRC58, LRRCC1, LSS, LUC7L2, LYRM9, LYST, MAFF, MAMDC4, MAP1B,
MAP2K7, MAP3K2, MAP3K21, MAP3K6, MAP3K9, MAP9, MARCHF6, MARS2, MAST4, MAU2, MBD1, MBD4, MBTD1, MCL1, MCTP1, MDM2, MEAF6, MECP2, MED12, MED17, MEF2D, MEIS3, MERTK, MFSD2A, MGA,
MGLL, MIDEAS, MIDN, MITD1, MKNK2, MLH1, MLXIP, MNT, MORC2, MORC3, MOV10, MPHOSPH9, MPP7, MRC1, MRI1, MRNIP, MRTFA, MTF1, MTF2, MTFR1, MTHFD1L, MTHFR, MTMR1, MTMR2, MTUS2,
MUC2, MYCBP2, MYCL, MYNN, MYO15B, MYO5A, MYSM1, N4BP2L1, NANOS3, NAP1L2, NAV1, NBEA, NCAPD3, NDOR1, NDST1, NDST2, NEB, NEDD9, NET1, NEXMIF, NFAT5, NFKBIZ, NFRKB, NFX1, NFYB,
NGLY1, NKTR, NLRP6, NMT1, NMU, NOL6, NOM1, NOP14, NOTCH2, NR2C2, NR4A1, NRG3, NRIP1, NSD1, NT5C2, NT5E, NTRK2, NUFIP2, NUP107, NUP153, NUP160, NUP188, NUP54, NUP88, NUP93,
NUP98, OBI1, OGT, ORAI2, OSBPL11, OTUD4, OTUD7A, OTULIN, OVGP1, P2RX6, PAK3, PAN2, PANK3, PAQR3, PARD3, PARD3B, PARN, PCF11, PCGF2, PCGF3, PCLO, PCM1, PCNT, PCNX1, PCOLCE2,
PCSK4, PCSK7, PCYOX1, PDCD10, PDE4D, PDE6B, PDE6H, PDK4, PDPR, PDSS1, PDZD2, PELI1, PER1, PEX11G, PEX26, PFAS, PFKFB2, PHC3, PHF14, PHF20, PHF20L1, PHF7, PHF8, PHKA2, PIAS1,
PIAS2, PIDD1, PIK3C2A, PIK3R3, PIKFYVE, PINK1, PIP5K1A, PKD1, PKIA, PKMYT1, PKP2, PLA1A, PLA2G3, PLA2G4E, PLAA, PLAT, PLCD3, PLCL1, PLCXD3, PLEKHA1, PLEKHA7, PLEKHF1, PLEKHS1, PLIN4, PLXNA2,
PMEPA1, PNN, PNPLA2, POFUT1, POLE3, POLR2A, POU2F1, PPARGC1B, PPFIA1, PPIP5K2, PPP1R2, PPP2R5B, PPP4R3A, PPP4R3B, PRC1, PRDM11, PRDM2, PRELID3A, PREPL, PRICKLE2, PRODH, PROSER1, PRP4K, PRPF38A, PRPF40A,
PRRC2C, PTBP2, PTPDC1, PTPN11, PTPN14, PTX4, PURA, PURB, PWP1, RAB4A, RABGAP1L, RAD18, RALGPS1, RAPGEF1, RASD1, RBFOX2, RBM25, RBM27, RBM3, RBM33, RBM7, RC3H1, RC3H2, RCBTB1, RCOR3,
RDH10, REC114, RELCH, RERE, RERG, REV1, REV3L, RFT1, RFWD3, RFX5, RGP1, RGSL1, RHEBL1, RHOU, RICTOR, RILP, RIN2, RIOK3, RLF, RNASEL, RNF207, RNF34, RNF38, RNF39, RNFT1,
RNMT, RPRD2, RPS6KB1, RRP8, RSAD1, RTCA, RTF1, RTL3, RTP1, RUFY2, SAMD8, SAP30, SAT2, SBNO2, SCAF11, SCAF8, SCAI, SCEL, SCNN1A, SCYL3, SDAD1, SDC4, SDCBP2, SDK1, SDK2,
SEC16A, SEC24A, SEC24D, SEH1L, SEMA5A, SENP1, SENP5, SETD1A, SETD1B, SETX, SF3B1, SGCB, SGIP1, SGK1, SGPP1, SHH, SHPRH, SIAH2, SIK1, SKIC3, SKP2, SLC10A6, SLC11A2, SLC12A7, SLC16A10,
SLC24A4, SLC25A28, SLC25A32, SLC26A6, SLC26A8, SLC2A4, SLC35F3, SLC35G1, SLC36A4, SLC41A1, SLC6A6, SLC7A1, SLC7A14, SLC7A6, SLC8A1, SLC9A7, SLCO4A1, SLF2, SLIT3, SLK, SMAD5, SMARCA5, SMARCAD1, SMC3, SMC5,
SMC6, SMCR8, SMIM36, SMYD3, SNAPC4, SNX30, SON, SOX11, SPACA6, SPAG9, SPATA31F3, SPATA6L, SPEN, SPG7, SPINK8, SPMIP7, SPNS2, SPRING1, SPSB1, SPTY2D1, SRCAP, SRGAP2, SRRM1, SRRM4, SRSF2,
SRSF3, SRSF5, SS18L1, SSX2IP, STARD5, STK35, STON1, STOX2, STPG4, STRN4, STX17, STX3, STXBP5L, SULT1A1, SUN1, SURF6, SUSD6, SUV39H1, SYNE1, SYNE4, SYNJ1, SYNM, SYNPO2L, SYT14, SZT2,
TACC3, TADA2B, TAF1, TAF1D, TAF9, TANC2, TAPT1, TARBP1, TATDN2, TBC1D24, TBCEL, TBK1, TCERG1, TCF12, TDRD5, TEAD1, TEDC1, TEKT4, TENM3, TET1, TET2, TET3, TEX9, TFCP2L1, TFDP2,
TFR2, TFRC, TGFBR3, TGS1, THAP3, THNSL2, THRA, TIAM1, TINF2, TIPARP, TLR7, TMA16, TMED8, TMEM165, TMEM245, TMEM52, TMEM8B, TMF1, TMOD2, TMTC3, TNFRSF18, TNFSF13B, TNIK, TNIP2, TNK2,
TNPO1, TNRC6A, TNRC6B, TNRC6C, TOGARAM2, TOLLIP, TOMM20, TOP3A, TP53INP1, TPP2, TPPP3, TRAF3IP2, TRAF7, TRAFD1, TRIM2, TRIM23, TRIM33, TRIM35, TRIM39, TRIM67, TRIO, TRIP12, TRMT6, TRPM7, TRUB1,
TRUB2, TSC1, TSC22D2, TSPOAP1, TTC28, TTC39B, TTLL13, TTLL4, TTLL6, TTLL8, TUB, TUBGCP2, TULP4, TUT4, UBE4A, UBN1, UBR2, UBR3, UBR5, UBXN7, UGGT2, UNKL, UPF3B, USF3, USH1G,
USP12, USP16, USP24, USP3, USP34, USP36, USP38, USP42, USP51, USP53, USP7, UTP15, UVSSA, VCAN, VCPIP1, VEZF1, VPS13D, VPS33A, VPS4B, VPS54, VSIG10L, VWA3A, VWF, WDFY3, WDR19,
WDR26, WDR33, WDR37, WDR43, WDR49, WDR81, WEE1, WHAMM, WIPF3, WNK2, WNT10B, WNT3, WWOX, XAB2, XKR4, XPA, XPC, XPO6, XRN1, XYLB, YAE1, YIPF6, YTHDC1, ZBTB16, ZBTB25,
ZBTB33, ZBTB37, ZBTB38, ZBTB41, ZBTB43, ZBTB44, ZBTB49, ZC3H12C, ZC3H6, ZCCHC9, ZDHHC21, ZDHHC4, ZFAND4, ZFP2, ZFYVE26, ZGRF1, ZKSCAN1, ZKSCAN2, ZKSCAN8, ZNF112, ZNF248, ZNF25, ZNF251, ZNF281, ZNF282,
ZNF287, ZNF292, ZNF316, ZNF318, ZNF335, ZNF354C, ZNF408, ZNF436, ZNF454, ZNF483, ZNF512B, ZNF597, ZNF598, ZNF605, ZNF606, ZNF629, ZNF646, ZNF667, ZNF687, ZNF740, ZNF777, ZNF865, ZSCAN21, ZSCAN29, ZSWIM8,
ZZZ3

Decreased expression (1257):
C8orf33, RMDN3, NDUFS6, NDUFS5, ALCAM, OXCT1, FUT8, AURKAIP1, EMC10, TMEM143, CMTM7, PERP, PTRH1, CD63, RBM6, PPP1R14A, MAZ, SHROOM2, IL18, SAE1, ADIPOR1, COG1, TARS3, MAP4, ANPEP,
LZTR1, SPICE1, FSD1, AGGF1, ADAMTS4, F11R, EML1, P2RY13, PTPN13, ESAM, ACTR1A, FAM20C, CSRP1, STING1, MT3, CLPTM1, FERMT2, SLC2A5, PLEKHB1, DHRS13, UBTD1, STN1, GNG11, GPX1, NDRG1,
RNF32, MYORG, SMDT1, ATP5F1D, LAMTOR5, PDXDC1, PCDH18, MX1, STX6, B4GALT4, CTH, MICALL1, TRIM8, ACTL6B, PLTP, TOMM7, DPP9, UGP2, CLTA, LXN, DHCR7, EEIG1, TRH, NDUFB3, TIMM13,
MTSS2, CBX1, RHOG, AAMDC, GPR84, ACSF2, ADAMTS12, GRM3, KLHL5, NDUFA12, DUSP26, ISCA2, PKIG, BLOC1S1, TSGA10, MARCHF4, SEMA4F, CHCHD3, TXNDC17, USP33, COG7, HIKESHI, CAPRIN1, PET100, TTC27,
CKMT1B, CAVIN3, SST, PSMD10, NKIRAS2, PHB1, MYDGF, LAPTM5, FADS1, MRPL14, ARAP3, STARD4, INSC, RGS5, PPP1R16A, AQP4, UQCC2, SLC8A3, ADPRM, COMMD1, SCN2B, FBXW4, FAM120B, MIEN1, NBAS,
ATF6B, DDOST, SLC6A9, FAM114A2, HNRNPH3, UBXN6, POLR2L, RAB3IL1, SRM, RAVER1, BCS1L, RUVBL1, SWI5, TEX264, MRRF, LRP3, CIAO1, CX3CR1, TGFBRAP1, EMC3, LRP10, GMPR2, CTNNBL1, RNF10, PLXNB1,
EVL, CASKIN2, FAM163A, TMEM47, MRPL24, TMEM205, BUD23, RAB11B, STARD10, DMTN, LASP1, FAM171A2, TMEM121, TMEM229A, GHITM, CYYR1, S1PR3, LIMS2, NCS1, MYH7, HIGD2A, INF2, CSF1R, HSPA12B, AGPAT1,
PHLPP1, KLK8, ARHGEF19, RFC1, CA5A, BCO2, SCARB1, ST3GAL4, PPP1R11, MYO1D, SRSF9, GP9, FGFRL1, U2AF1L4, VPS35L, MYH7B, P2RY1, CCDC190, GPHRA, CD248, EVI2A, TUBB4A, ASRGL1, UTRN, OLFML1,
SRPRA, FADS2, SLC30A6, MMAA, ENTPD3, DALRD3, UQCR11, CD320, BIN2, SQOR, HCLS1, SLC25A1, TMEM250, ATP6V1F, TMEFF2, BRINP3, USP21, SOD3, TBC1D9B, IFTAP, LPAR1, GLDC, EPN2, DYNLL2, GAL3ST1,
PICK1, RETREG2, RUBCN, TST, LAG3, RAB5C, ARLN, GJB1, REEP6, NDUFB10, CHCHD10, LY86, VHL, CD34, LAP3, FEZ2, CA2, SH3GLB1, KCNK13, MAPRE3, SMIM45, GJC2, EEF1AKMT1, GRM4, LYPD1,
GID4, TXN2, ECHS1, SLC30A10, CISD1, ADCY4, PRMT1, PEX6, IRF3, GZMM, JPH4, SYT11, ELAVL3, COQ4, NAT9, PHGDH, AIFM1, ABCD4, TOMM6, CPT1A, ENO2, PLEKHJ1, NDUFAF3, UNC93B1, PODXL,
PHACTR3, AKT2, HNRNPA2B1, H1-2, ATAT1, SOX10, C1orf35, GBF1, ALG9, TACR1, RIOX2, PSME2, LRFN5, SOD1, FKBP8, PLPP3, CDK2AP1, WNT2, PADI2, INTS4, IGFBP7, ARL3, CFDP1, SMS, MED28,
WBP1, CLEC1B, RFTN2, ZC3H7B, TMEM185A, CD82, CDC37, P2RY12, YWHAB, NDUFA13, USP28, PLA2G15, KCNJ8, DOCK5, TBCK, NDUFA7, FAM161B, PHKB, IBA57, TMCC2, DDAH1, CR1L, CSF3R, HIP1R, PLCL2,
ADAMTSL4, MCAM, HMG20A, SLC35D3, TMEM276, IRX1, PNP, WSCD1, RNF187, AQR, ZFP3, GLTP, CLASP2, FAM151A, NDUFC1, TMEM98, DCN, CAPZB, B4GALT2, LAYN, CNPY4, RAB7B, RRBP1, CHCHD2, C19orf25,
IRAK2, FLT1, ELOVL5, UBL4A, LMF1, TRAPPC13, CHST10, L1CAM, REEP5, CYB561D2, TEK, HCFC1R1, CLDN10, CLPTM1L, PTPRA, SLC7A10, PPDPF, HSD17B4, MBD3, CA8, RGS4, CTSZ, PGPEP1, TCEAL3, PDIA4,
TKT, PALMD, TSPAN15, ECSCR, TUBD1, UBALD1, PTGES3, SLC12A5, ELAPOR1, GRK5, EXOC3, PMP22, MARCHF8, CD180, AKR1B1, OLIG2, PBXIP1, OXNAD1, GREM2, OGA, TMA7, LAMTOR1, RGS10, GAMT, FCER1G,
CIDEB, TMEM53, HSP90B1, PARK7, GALNT18, RMND1, CNOT2, CHMP5, SYT9, TUFM, MAGT1, SAMD4A, MMD2, CALR, ENG, CTDNEP1, MMP15, IFT172, EGFL7, BCL11B, MRPS12, GABBR1, HDDC3, LDHA, ITM2A,
HDLBP, SLC13A3, TOMM22, SHISA9, PDPN, TMEM176B, YWHAQ, RAB15, FILIP1, ANAPC13, SENP3, ACSBG1, JSRP1, MYL3, IFT80, TMEM222, ZBTB40, NCBP2, TMEM119, SLC38A10, SP100, LYRM4, CCDC66, CXXC4, LIX1,
ANXA6, MRPS33, PABPC1, NPY, CD53, HSD17B8, UCHL1, GPS1, KCNU1, COA6, HCK, IFT22, PPP2R5A, TMEM101, TSPAN31, SRBD1, KCNE5, NT5C3B, C1QB, CHTF8, PLA2G7, PRELID1, QDPR, S100A1, MRPL36,
CYB561A3, S1PR5, PDIA6, FABP7, NDUFA10, CCNQ, RBM28, CAPNS1, ZNF575, PPID, EIF3B, BBS12, ZNHIT1, PREX1, LYN, ZNF706, SREBF2, GLO1, CCDC97, HACD3, CLDN5, SUDS3, LMTK1, OPALIN, RASGRP3,
MEGF11, DES, CHST2, RSU1, GABRA2, FXYD1, TIE1, DNAI4, ASPHD1, OLIG1, LRRK2, LEPROTL1, COPS7A, DNPEP, ZSWIM9, ANAPC11, OAT, EPDR1, DBNL, ARPC1B, EIF5A, TMEM271, MAN2B2, CNN2, ADGRL4,
ISYNA1, TENT5C, DCTN3, VTI1A, NAPA, MPST, SPECC1, HEXA, EEF2, WARS1, NHERF1, POFUT4, IL33, ARPIN, BCKDK, PLK5, PUM3, STMP1, PPP1R37, SZRD1, KDELR3, CALY, NAA38, PDE2A, EPS8L2,
UPK1B, AGK, SORL1, BCAS1, HTR1D, CTSS, LMAN2L, YPEL3, SH2B1, HRAS, HMCES, ACADM, TMEM50B, TMEM258, PKP4, LIN7B, PIK3R5, ELOB, TRIL, AMZ2, GRIN2C, SMAP2, ATP2C1, ITGB5, MYH13,
DHX29, SLC38A3, AFG1L, UBE2R2, NINJ2, D2HGDH, HSD17B12, CDH5, PARP6, HEBP1, NICOL1, C19orf53, THOC5, ERMN, GRAMD2B, KCTD8, SEM1, POMP, TALDO1, TSPAN12, NID1, TMEM278, IGSF8, JAM3, SLC25A39,
YPEL1, PGM5, FUNDC1, TOMM40L, GSKIP, KHDRBS1, LGI4, CRELD1, RBM14, NAXD, TOMM34, COPZ1, COG4, ATF5, DNAJB2, WWC1, RASSF2, DYNLRB1, GAP43, SS18, FKBP2, PEPD, KLHL6, ANGPTL6, METTL9,
KATNAL2, PLCB2, HDAC6, PLP1, C16orf89, CAP1, SEMA4D, ACSS1, BAG1, POFUT2, EPHX3, SLC18A3, LPCAT2, GEMIN8, ANAPC16, NNT, TMEM80, OTUD5, STK16, CTSD, AKAP1, AP3B2, C1orf216, GGCX, LAMTOR2,
PACS2, RAB8A, BOLA2B, ATP5MC1, IFT20, TRAPPC11, AK2, COA3, ATPSCKMT, MGME1, ELOVL6, SLC18B1, NDUFAF5, ISG15, TBXAS1, EEPD1, ARMCX6, YIPF3, KGD4, PIGQ, RPS6KC1, RNGTT, CD151, MOG, TREM2,
ANKRD63, HADHA, CNIH2, NDUFB2, GTF2E1, HK3, KMT5A, TMEM63A, EPB41L1, TMCO1, MACC1, SLAIN1, OLFML3, BTBD17, IMP3, YWHAE, NDUFS8, JAM2, FAM20A, KIF1C, ZFR2, POLR3H, ALDH2, BCAT2, GPR37L1,
ELP5, MSN, CTXND1, TARS2, HNRNPH1, FOLH1, ABCF1, BTD, S100A16, ABCB8, TGFB1, CHCHD5, EPHX2, CALM3, PLXNB3, SIPA1, PRRT1, NSDHL, SYNGR3, MRPS14, LRRC4B, PCOLCE, GGA1, GNGT2, MYG1,
RNF122, PTN, ITGAM, FAM8A1, PES1, YDJC, TMBIM6, RTL6, ETFA, MED14, TIPE1, LAMP1, MIP, EDF1, LMO4, CTNNA1, P2RX1, RAD23A, MTUS1, CDC42EP1, LRRC24, CTSA, RDM1, ENOX1, AP3B1,
TRIM17, LDAH, C1QTNF4, MRPL27, NPC2, CDC42EP2, PLIN2, DTX3, GATM, C5orf63, RPL38, DNAJC24, ACO2, NIBAN2, HNRNPA1, P2RX4, IMPDH1, KIAA1191, MOXD1, GUK1, DOK5, UGGT1, MTCH1, BMERB1, SPTBN1,
ARHGAP33, SUCLG1, DCUN1D2, STAB1, TIMCC, ETV4, CRAT, JUP, UBE2B, SNAPC5, CTR9, GIPC3, HMG20B, SUPT3H, MTLN, SLC46A1, RAB1B, RCN1, COX14, STXBP4, NSFL1C, PDE6D, ALOX12, CD93, DLG1,
HDAC11, TM9SF4, RIT2, CHID1, NDUFA1, CCDC181, ANP32B, RNASE4, CD99L2, COX6B1, PLD4, GAB1, CSPG5, CEP19, NIT1, MRPL46, GNAO1, ERBB3, RNPEP, FA2H, FN3K, ALAD, CYB5R1, ATP5PD, TYROBP,
TSPAN14, CRYBB1, LMO1, GANAB, ATP6V0A2, MYADML2, NDRG4, PFN1, NCLN, RPUSD1, HNRNPC, G3BP2, ENOPH1, DOP1B, DUS2, LSM14B, FAM162A, AIF1, EXOC7, ATP5IF1, ZFP36, FAM222A, DENND5A, FCGRT, NCAN,
PLAU, JKAMP, RALY, SMCO3, TEN1, MRPS21, PDZD11, HILPDA, NKX3-1, MAP10, DECR1, ITGB4, INTS3, MAP6D1, VTA1, MOCS2, SLC39A3, MAPK3, CHMP3, ANAPC2, ANP32A, AKR7A2, ANKRD34A, SND1, RFC2,
RIC8B, HEXB, MRPL12, TMEM183A, HIPK4, TLE5, DESI1, PKNOX2, DNASE1, POMT1, SDHC, TPM4, DNAJA3, OST4, PHLDB2, PIGB, NDUFA8, UNC13A, RPL28, URM1, CDH20, NDUFB7, AHSA1, ERP29, PDIA3,
GNB2, CA4, GRHL3, VPS28, TMBIM1, JOSD2, RHOC, RPN1, BABAM1, PEA15, SMC1A, COMT, STK32A, TSEN34, FAAP20, CX3CL1, EEF1G, C12orf57, ALS2, NES, DOC2B, EMCN, CDK2AP2, BSG, MAP4K4,
GJC3, TXNL4A, PRR18, BFSP2, PIP4K2A, ETS1, RAMP1, FRMD8, FANCC, YIPF1, PTPMT1, CTDSP1, UBTF, CKB, MSRB2, RBM45, ANXA5, VASP, PMM1, MLEC, MAG, CRYAB, PLLP, ADORA2A, GLMP,
S100B, RNF7, RFX4, ZDHHC2, ANKRD40, ETFB, VTN, NKD1, B3GALT6, NAA60, PIGS, BCAP31, TARDBP, RPSA, INO80E, KIF13B, DAD1, INTS10, BPGM, RILPL1, CLPB, ENTPD1, FCRL2, FBXW5, MYL6,
WNK1, LITAF, CLIC4, SLCO1C1, TPRKB, TRMT112, SNX3, ZER1, PPT2, H1-10, MYOM3, SFXN5, ATOX1, SERPINH1, GABARAPL1, INPPL1, PEF1, MPND, SLC38A5, PLPP4, LGR4, RPLP1, RNASEH2C, LHPP, ITGA9,
NPEPPS, RABL6, UBL5, TIPRL, DNLZ, FKBP9, VSIR, MEA1, PIANP, METTL3, SNRPA, H2AZ2, MTCL3, TPPP, SP7, PRSS53, DIMT1, ATP5ME, TAF15, SV2C, DAPK3, HSPA4, HAGHL, APLN, THSD4,
SLCO2B1, FGF11, EBP, UGT8, MGAT1, REEP2, ATP6V0B, KIRREL3, PLA2G4A, TCN2, ORAI1, GNA12, OSTF1, EXD2, NUDT2, SLC1A4, FBXL2, LOXL1, BBIP1, HSPH1, AKR1E2, GPR37, SLC40A1, KCTD21, ALDH7A1,
MMRN2, S100A13, WDR83OS, REXO2, C2CD5, SDR39U1, TPBGL, EEF1A2, NFYA, HLTF, SLC25A23, RASA3, GALNT4, CAV1, C1QA, USP15, MAPK8IP1, RPE, SNRPD2, LIMK2, TMEM107, KCNJ12, CINP, GABARAP, SLC22A8,
TEX2, TPP1, TIMMDC1, GTF2I, COQ2, PRDX2, MRPS25, TP53INP2, MID1IP1, DNAAF9, GATB, IL2RG, CMTM5, SLC9D1, ADCK1, ZFAND6, ENPP1, HIBADH, VWA1, DYNLL1, RAB29, RXRG, APLP1, LONP2, SAMD1,
ANKK1, S1PR1, TMEM109, MLC1, GFRA4, TMEM201, BCAS3, METTL16, CCDC85C, SPIDR, MEGF8, CHCHD6, ARL6IP5, TMEM51, H2AC25, REXO4, VPS45, STEAP3, NEDD8, FAM43B, NAT14, METRN, PUF60, TAF4, MYO6,
BANF1, SNX25, CEPT1, RDH5, PLOD1, NUDT3, ARHGDIA, MFGE8, VKORC1, FEZ1, UBA7, C1QC, GOLGA7, MRPL55, RASL10B, STAT1, PSMG2, CRLF2, MAP2K2, TLN2, LRP4, PPA1, HSPG2, GPR17, MKRN1,
TAF6, ACSS2, B2M, ATP5MF, MYPOP, VPS52, AP1M1, RRP36, UQCRH, PYCR3, LENG9, ZDHHC18, SERPINE2, REX1BD, FER1L5, OXSR1, PPIE, WDTC1, COMMD10, GNAL, PSME3IP1, RHOBTB2, NUBP1, SH3TC2, MAN1C1,
SEC11C, ATP5F1E, RIDA, TSPAN7, NOC2L, FGFR2, SNAPC2, FER, AGPAT4, NDUFAF2, MCU, WDR48, EMP2, VTI1B, UNC5B, CSPG4, CDIN1, CNPY3, ST3GAL2, VCAM1, NACAD, CD81, SELENOK, AIG1, VEGFB,
SMIM20, FJX1, CLU, SLC7A11, MRPL40, RAP1A, CORO2B, STX4, PAQR4, LEPROT, RHOA, ADORA2B, GYPC, FLAD1, SCYL1, SMARCA4, SRPRB, SENP8, HSPB7, AIF1L, DNAJC30, MPP1, U2AF2, SERF2, ABHD3,
CA11, CCDC22, PFKL, SELPLG, SEMA6A, CRYZL1, ALPL, DBN1, OSGEP, DROSHA, PMPCB, ENPP2, LAMTOR4, IGIP, CNP, RANGAP1, ELOVL1, FLT4, ZDHHC14, ILF2, MARS1, GORASP1, HSDL2, SMIM10L1, PHLDB1,
NDUFAF8, MOK, RHOQ, MTREX, SNX14, NCAM1, GABRD
